Organism: Mus musculus (genes given as human orthologs)
Source: Harmonizome dataset GEO Signatures of Differentially Expressed Genes for Gene Perturbations
Set type: gene perturbation
Association: gene-gene associations by differential expression of gene A following perturbation of gene B
Measurement: gene expression by microarray

Increased expression (229):
H2AC25, GPR162, TUFT1, RERG, BRSK2, FAM193A, CTXN2, RAD9A, PRPF6, POLR2I, RAB11B, GPR45, DNAJC2, NELL1, ZG16, UQCRHL, DIXDC1, FN3KRP, ECPAS, SLC25A12, C1QB, CALHM5, VPS33B, KLHL5, NDUFS6,
RDH14, H2BC10, MTFP1, CAPZB, LIN54, ALDH3A2, GNAT2, NOSTRIN, MMP2, TRPC4AP, SOCS5, TMEFF2, PDE6C, RASL10A, ZSCAN10, SLC49A4, PCBP1, KCNJ6, DRG1, OSGEP, NBEA, MYNN, CTSS, RPL10, KCNE2,
CHRNB4, GPSM3, SIX6, ZIC5, SCG3, FOXB1, EIF2AK3, PNPLA1, WSCD2, EHD1, SYCN, GDPD3, ZNF830, SPEF2, ADAM8, RPL8, PANK1, CROT, OTUB2, PSMB5, DBNDD1, PARVG, PAM16, CCDC136, ATOX1,
ATP5MF, MIMS2, ITK, MGRN1, HSPB6, GNB3, PLEC, GUCY2D, PTCH2, MOXD1, ZFYVE1, ACBD6, ATP6V0E2, PARD6B, PBXIP1, SHISAL1, SEMA3C, SREBF1, SMTNL2, PRMT8, TMEM144, H3C3, MTNR1A, PRICKLE2, PRKACB,
VAMP4, SNW1, OTOP3, TTLL6, PLCG2, RPS6KA1, SNRPD1, RPLP2, SMUG1, PINK1, PNP, ZNF644, CNGB3, KCTD16, KCNIP2, RTKN2, VGF, TTR, RPL4, AKAP11, RPL13, ARHGEF10, SPTLC2, TMEM114, PSENEN,
SOCS3, ZMYM5, ADRB1, RPS15, GPAT3, REG1A, GUCA1A, WDR31, METRNL, PAOX, DNAJC3, ISCA1, GNGT2, FOLR2, ELOVL2, SLC25A35, PAK2, DCPS, COX6B1, USP46, TTC29, ACTL6B, CDA, EPHA8, ADAMTS9,
KCNIP1, AMPD2, HELB, ROMO1, CLU, RTN4RL1, FNIP2, PRSS22, CFHR1, ATG16L2, RTKN, ANKRD33, PRDM8, GRB2, FADS6, CD207, MRPS21, MUC2, RTL8C, ZC3HC1, ABHD14B, TAX1BP3, DAG1, VPS37B, PDE6G,
IL18, FCHSD2, ERICH6, STC1, ADCY2, PDZD11, TRHDE, DUSP26, SLC39A3, MSX2, H2BC11, FAU, OPN1SW, MLX, RPL28, XRCC5, MUL1, HEMK2, MYBBP1A, SVIP, GABARAP, RWDD2A, AIF1L, RASIP1, CAMK2B,
TAFA3, SOX6, ZFP42, HIF3A, PCP2, RPS19, SLC1A7, SLC17A7, OTX2, PAIP2, ARAF, RNF17, PDE6H, TRO, WRAP73, NRCAM, LIG1, TYRP1, IFRD1, RASSF1, CIAO1, TBL2, SLC9A8, RIIAD1, RPS7,
SEMA4F, HTRA1, RPL18A, H3C8

Decreased expression (244):
ACOX3, ADAM10, ADAM28, ADARB2, ADORA2B, ANKRD34B, AP1S2, AP3S1, ARHGAP21, ARHGEF37, ARID1A, ARL6IP6, ARTN, ASZ1, ATP11B, AURKB, BASP1, BOC, BRDT, BTG4, CA6, CACNA1D, CADPS, CAPN10, CBLC,
CBLL1, CBLN2, CBX8, CCDC124, CCDC126, CCDC180, CCDC62, CD164, CD200, CDC42BPA, CDC42EP4, CDH11, CEP170, CEP290, CHAD, CHDH, CNGA1, CNMD, CNNM1, COL6A1, CPNE1, CTTNBP2, DCC, DDX5, DNAJB1,
DNER, DPH5, DPY19L4, DUSP1, EBPL, ECSIT, ELAPOR1, ENPP1, ENPP2, EP300, EPB41L4B, ERGIC1, EZH2, F2R, FAM117B, FAM217B, FAT4, FGD3, FGF10, FMNL2, FOS, FRMPD2, FUT2, GABRR1, GAD1,
GADD45A, GALNT18, GCA, GCHFR, GCN1, GJA1, GLDC, GLRA2, GNAT1, GNB1, GPATCH11, GPC2, GPR137B, GPX5, GRIA2, GRIN1, GRK1, GRM2, GRM7, HES3, HIVEP1, IFNB1, IGDCC4, IL17RB, INSIG1,
IPO9, IQSEC3, ITGA7, JUN, KCNC2, KCNK10, KIAA0408, KLHL7, KMT5A, KRT14, KRT35, LHFPL6, LOC101928761, LOC101929469, LRATD2, LRCH2, LRP4, LRRC39, MAGED2, MC5R, METTL3, MEX3A, MICAL3, MPRIP, MPZL3,
MTAP, MTO1, MTREX, MTX2, MYB, MYL6B, MYO9A, NAAA, NAALADL2, NADK2, NDRG4, NECAB2, NFATC1, NHLH2, NME5, NOP53, NR2E3, NR2F1, NRL, OPTN, OSBPL8, PAQR6, PAX7, PDE6B, PDPN,
PHLDB2, PIGG, PIK3R3, PISD, PKD2L2, PLEKHA2, POLE2, PPIP5K2, PPP2R2B, PRKAG2, PRKD1, PROSER2, PRSS45P, PSD2, PSMG2, PXDN, RBM15, RDH12, RECK, RELCH, RET, RHO, RHOBTB3, RIGI, RIMS1,
RNF149, ROM1, RORB, RPGR, RRAGA, RRP1B, SAG, SAMD7, SCN3A, SCUBE3, SEMA4G, SERTAD4, SFT2D2, SH3BGRL, SHISA2, SHQ1, SIPA1L3, SLC22A14, SLC26A8, SLC35F2, SLC38A6, SLC46A3, SLC5A12, SLC6A1, SLC7A6,
SNTB2, SOX2, SPATA1, SPOCK3, SRC, ST6GAL2, SYNPR, TBC1D24, TBC1D8, TFAP2A, TFAP2B, TGM5, THRSP, TLCD1, TLR9, TMEFF1, TMEM108, TMEM141, TMEM143, TMEM68, TMTC2, TNFAIP6, TOX3, TRAPPC8, TRIM27,
TRMT6, TSHZ3, TUBB2A, UBP1, UCP1, UQCRFS1, USF2, USP43, VIM, WARS2, WNT3, WSB1, YPEL4, ZBTB11, ZFC3H1, ZNF169, ZNF280C, ZNF519, ZSCAN26

Set: NRL_Deficiency_GDS1693_237_mouse_Photoreceptors cells of retinas at P6
Study: GDS1693
Link: http://www.ncbi.nlm.nih.gov/geo/query/acc.cgi?acc=GDS1693
